Organism: Homo sapiens
Source: Harmonizome dataset CM4AI KOLF21J CRISPRi Gene Perturbation Atlas
Set type: gene perturbation
Association: gene-gene perturbation associations by differential expression of gene A following perturbation of gene B
Measurement: gene expression by RNA-seq

Increased expression (214):
SLC45A2 SLC22A10 P2RY6 PLVAP PIGR SRSF3 GPR75 SIX2 HRH4 SOX1 RBM10 ATP13A4 LIPJ C1orf162 S1PR4 ACP2 CXCL16 UROC1 GAST CTH ITK PRB4 OAS3 CEMP1 ZNF503
GPR52 DMRTC1B SCNN1G TNFSF10 HCRTR2 NRROS TRPV3 ADAMTSL2 GADL1 GNAT1 GPHB5 FETUB SLC22A13 OR8A1 SPINK4 CD163 TM4SF4 DDO C8orf48 ELSPBP1 MTTP KCNJ1 PAX8 RGPD3 LRTM3
PCARE PLPP4 CLXN TBXT CCN5 LOC112694756 CCN3 RAG2 ROPN1B SOHLH1 ITPRID1 H1-8 CIMIP4 ZNF892 LITAFD NHERF4 CFAP97D2 SRARP H4C5 CIBAR2 CFAP276 GARIN5B VN1R1 ADGRG7 RHCG
HNF1B ASIC4 FAM131C PGLYRP1 SH2B2 NR0B1 GSC ARMS2 BARHL1 SH3TC1 LY6K SPATA25 OR2T8 STX11 KRT83 SPRR2G C9orf43 RSPH4A ABCC12 SMPX WDR64 DOK7 SF3A2 PRAME TCEA3
NXNL1 GPR12 LYG2 GLOD5 CDHR5 PRAMEF12 MKRN3 GOLGA6D FNDC1 IL17REL A3GALT2 TMIGD3 CANX BOLL TMEM150C CHRFAM7A SPAG11B C10orf120 SLC25A52 MBOAT4 C2CD4A PCDHGA4 OTOP2 SLC38A3 MOS
TRIM7 TSPAN19 KCNA5 SLC36A2 LRRC24 MZB1 DMRT1 PPIA ZC3H12D LMOD2 ALOXE3 HOPX KLK11 PRDM9 EGR2 FBXL22 SIRPD FGR PHACTR3 UMODL1 CHRNB3 CYP4A22 CCDC87 CCDC89 TAS2R13
HOXB3 PSD2 AMPD1 HMX3 REM2 GDPD3 OR1D2 S100A5 CRYGB PTK6 TAS2R10 CORO6 MYO16 CLEC14A NLRP13 SDSL GRIP1 TGM1 PFN1 MFN1 SYTL4 BIN2 MST1 SLC7A4 SLC27A3
TEX35 LST1 AOC1 PSMD8 NCF2 COMMD5 TNIP1 WAS SP6 SLC35E2B CDC42EP1 ETV6 ISM2 H1-4 COMMD4 COPS7B RSPO2 PTTG1IP ARFRP1 EOLA1 HAUS7 DYNC1I2 MLLT11 COMMD7 IKZF4
PA2G4 RASGRF2 TDRD12 ATP23 SREBF2 NXNL2 UBE2E2 PLAGL2 MYL12B HDAC10 RAB11FIP4 DDX60 THOP1 ST6GALNAC5

Decreased expression (99):
SETD6, C2, CCDC57, FPGT, DISP2, GPALPP1, ZCWPW1, EIF2D, PROKR1, ARFGAP2, CASK, ALOX12, EGFL6, NRG3, CACNA1A, KRT7, LXN, RAB29, FIBIN, CCDC192, PHYHIP, CERS1, LAMA4, CFAP65, DEFB131B,
MBLAC1, TMEM238L, GNGT2, TOMM20L, CCBE1, FXYD3, ADH1A, LRRC73, PUDP, OTOF, C1QTNF1, IGSF22, PTPRQ, IFIT1B, PLN, P2RY2, PCDHB10, GJA9, H4C12, GLRA3, ANKRD11, GBA3, CALHM2, RUFY4, SLC28A1,
TMEM45B, THEMIS2, TNMD, GGN, GOLGA8R, CSNK2A3, GSTT2, NPIPA7, PYY, BCL7A, ARNT, LPIN2, RNF212B, PAFAH1B3, ZBTB2, VASN, PHF8, PIGQ, MOB2, MINDY3, PRKG2, NBDY, SKIDA1, UXS1, NINJ1,
MBD5, TBXAS1, TENM3, MRPS24, MAN1C1, CHPF, TMEM263, CHCT1, SAMHD1, FKBP6, ZMYND12, IGSF11, MVB12A, SANBR, GLB1L, ZNF416, S1PR5, RHBDL1, ADCY6, CD276, PAMR1, PIAS2, AASDH, CCDC24

Gene set: CIB1
calcium and integrin binding 1 (calmyrin). This gene encodes a member of the EF-hand domain-containing calcium-binding superfamily. The encoded protein interacts with many other proteins, including the platelet integrin alpha-IIb-beta-3, DNA-dependent protein kinase, presenilin-2, focal adhesion kinase, p21 activated kinase, and protein kinase D. The encoded protein may be involved in cell survival and proliferation, and is associated with several disease states including cancer and Alzheimer's disease. Alternative splicing results in multiple transcript variants. [provided by RefSeq, Apr 2013] (NCBI Entrez Gene Database, 10519)
